Gene set: CPC009 MCF7 24H-BRD-K60218670-10.0
Species: Homo sapiens
Database: Enrichr library LINCS L1000 Chem Pert
Set type: genes differentially expressed after treatment with a drug or compound
Resource: https://clue.io/

Up-regulated or higher (51):
- MRPL15 (mitochondrial ribosomal protein L15)
- PRPF18 (pre-mRNA processing factor 18)
- TDRD3 (tudor domain containing 3)
- TPI1 (triosephosphate isomerase 1)
- MVB12B (multivesicular body subunit 12B)
- NPRL3 (NPR3 like, GATOR1 complex subunit)
- SLC29A1 (solute carrier family 29 member 1 (Augustine blood group))
- AASS (aminoadipate-semialdehyde synthase)
- MPP3 (MAGUK p55 scaffold protein 3)
- SOS2 (SOS Ras/Rho guanine nucleotide exchange factor 2)
- C1orf56 (chromosome 1 open reading frame 56)
- HSPA1L (heat shock protein family A (Hsp70) member 1 like)
- SHTN1 (shootin 1)
- ANKRA2 (ankyrin repeat family A member 2)
- CD84 (CD84 molecule)
- ATXN2L (ataxin 2 like)
- ERBB3 (erb-b2 receptor tyrosine kinase 3)
- APEH (acylaminoacyl-peptide hydrolase)
- WFDC8 (WAP four-disulfide core domain 8)
- ART3 (ADP-ribosyltransferase 3 (inactive))
- CAPN10 (calpain 10)
- AICDA (activation induced cytidine deaminase)
- PLSCR2 (phospholipid scramblase 2)
- CEP76 (centrosomal protein 76)
- PAX4 (paired box 4)
- MGRN1 (mahogunin ring finger 1)
- AP1S1 (adaptor related protein complex 1 subunit sigma 1)
- IPO7 (importin 7)
- SPICE1 (spindle and centriole associated protein 1)
- PPP6R1 (protein phosphatase 6 regulatory subunit 1)
- HNRNPA3 (heterogeneous nuclear ribonucleoprotein A3)
- FPGS (folylpolyglutamate synthase)
- PPFIBP2 (PPFIB scaffold protein 2)
- KCNN4 (potassium calcium-activated channel subfamily N member 4)
- NRXN3 (neurexin 3)
- IGF1R (insulin like growth factor 1 receptor)
- ZNHIT2 (zinc finger HIT-type containing 2)
- NOS2 (nitric oxide synthase 2)
- PLCE1 (phospholipase C epsilon 1)
- CDH17 (cadherin 17)
- ARID4B (AT-rich interaction domain 4B)
- IMPG1 (interphotoreceptor matrix proteoglycan 1)
- PPP2R5B (protein phosphatase 2 regulatory subunit B'beta)
- KNG1 (kininogen 1)
- ATP6V0E1 (ATPase H+ transporting V0 subunit e1)
- ISYNA1 (inositol-3-phosphate synthase 1)
- SIGLEC8 (sialic acid binding Ig like lectin 8)
- ZNF783 (zinc finger protein 783)
- LOX (lysyl oxidase)
- KDR (kinase insert domain receptor)
- NR4A2 (nuclear receptor subfamily 4 group A member 2)

Down-regulated or lower (84):
- AASDHPPT (aminoadipate-semialdehyde dehydrogenase-phosphopantetheinyl transferase)
- ABR (ABR activator of RhoGEF and GTPase)
- ADM (adrenomedullin)
- ADRB2 (adrenoceptor beta 2)
- AGL (amylo-alpha-1,6-glucosidase and 4-alpha-glucanotransferase)
- AKAP17A (A-kinase anchoring protein 17A)
- AMELX (amelogenin X-linked)
- AMZ2 (archaelysin family metallopeptidase 2)
- APMAP (adipocyte plasma membrane associated protein)
- APOE (apolipoprotein E)
- ARHGAP35 (Rho GTPase activating protein 35)
- ARID1A (AT-rich interaction domain 1A)
- ARRB2 (arrestin beta 2)
- ASIC2 (acid sensing ion channel subunit 2)
- BACE2 (beta-secretase 2)
- BCLAF1 (BCL2 associated transcription factor 1)
- BSPRY (B-box and SPRY domain containing)
- BTF3 (basic transcription factor 3)
- CASKIN2 (CASK interacting protein 2)
- CASP2 (caspase 2)
- CCHCR1 (coiled-coil alpha-helical rod protein 1)
- CCT3 (chaperonin containing TCP1 subunit 3)
- CD207 (CD207 molecule)
- CD24 (CD24 molecule)
- CDC14B (cell division cycle 14B)
- CDK19 (cyclin dependent kinase 19)
- CENPS (centromere protein S)
- CEP135 (centrosomal protein 135)
- CIB2 (calcium and integrin binding family member 2)
- CIRBP (cold inducible RNA binding protein)
- CISD1 (CDGSH iron sulfur domain 1)
- CLCN3 (Cl-/H+ antiporter 3)
- COG7 (component of oligomeric golgi complex 7)
- CPSF7 (cleavage and polyadenylation specific factor 7)
- CSGALNACT2 (chondroitin sulfate N-acetylgalactosaminyltransferase 2)
- CXCR3 (C-X-C motif chemokine receptor 3)
- DENR (density regulated re-initiation and release factor)
- DHRS2 (dehydrogenase/reductase 2)
- DNAH3 (dynein axonemal heavy chain 3)
- DNAJC4 (DnaJ heat shock protein family (Hsp40) member C4)
- DOCK6 (dedicator of cytokinesis 6)
- DPT (dermatopontin)
- DR1 (down-regulator of transcription 1)
- DSCR4 (Down syndrome critical region 4)
- EBP (EBP cholestenol delta-isomerase)
- EML3 (EMAP like 3)
- EN1 (engrailed homeobox 1)
- EPB41L1 (erythrocyte membrane protein band 4.1 like 1)
- FAM215A (family with sequence similarity 215 member A)
- FBRS (fibrosin)
- FGFR2 (fibroblast growth factor receptor 2)
- FLT1 (fms related receptor tyrosine kinase 1)
- GABRQ (gamma-aminobutyric acid type A receptor subunit theta)
- GFI1B (growth factor independent 1B transcriptional repressor)
- GNAS (GNAS complex locus)
- H4C4 (H4 clustered histone 4)
- HADH (hydroxyacyl-CoA dehydrogenase)
- HFE (homeostatic iron regulator)
- HLTF (helicase like transcription factor)
- HMGCR (3-hydroxy-3-methylglutaryl-CoA reductase)
- IGHM (immunoglobulin heavy constant mu)
- INPP1 (inositol polyphosphate-1-phosphatase)
- LRRC15 (leucine rich repeat containing 15)
- LSR (lipolysis stimulated lipoprotein receptor)
- METRN (meteorin, glial cell differentiation regulator)
- MRPS16 (mitochondrial ribosomal protein S16)
- MTCL1 (microtubule crosslinking factor 1)
- NPEPL1 (aminopeptidase like 1)
- OR10J1 (olfactory receptor family 10 subfamily J member 1)
- OXA1L (OXA1L mitochondrial inner membrane insertase)
- PIN1 (peptidylprolyl cis/trans isomerase, NIMA-interacting 1)
- POLE2 (DNA polymerase epsilon 2, accessory subunit)
- PPIL2 (peptidylprolyl isomerase like 2)
- PRB1 (proline rich protein BstNI subfamily 1)
- PTK2B (protein tyrosine kinase 2 beta)
- RAI14 (retinoic acid induced 14)
- RETREG2 (reticulophagy regulator family member 2)
- TMCO1 (transmembrane and coiled-coil domains 1)
- TRAPPC11 (trafficking protein particle complex subunit 11)
- TSPAN6 (tetraspanin 6)
- UBE2L6 (ubiquitin conjugating enzyme E2 L6)
- WASHC4 (WASH complex subunit 4)
- ZNF329 (zinc finger protein 329)
- ZNF586 (zinc finger protein 586)
